Organism: Homo sapiens
Source: Enrichr library LINCS L1000 Chem Pert
Set type: genes differentially expressed after treatment with a drug or compound
Resource: https://clue.io/

Up-regulated or higher (80):
- ARHGAP33 (Rho GTPase activating protein 33)
- OGFRL1 (opioid growth factor receptor like 1)
- MPZL1 (myelin protein zero like 1)
- FKBP1A (FKBP prolyl isomerase 1A)
- LMCD1 (LIM and cysteine rich domains 1)
- AKR1B1 (aldo-keto reductase family 1 member B)
- CCL5 (C-C motif chemokine ligand 5)
- CDC40 (cell division cycle 40)
- BMP10 (bone morphogenetic protein 10)
- SH3BP5 (SH3 domain binding protein 5)
- FAM149B1 (family with sequence similarity 149 member B1)
- ATP1A1 (ATPase Na+/K+ transporting subunit alpha 1)
- CPN2 (carboxypeptidase N subunit 2)
- REEP5 (receptor accessory protein 5)
- AQP1 (aquaporin 1 (Colton blood group))
- HTR2C (5-hydroxytryptamine receptor 2C)
- PRPF18 (pre-mRNA processing factor 18)
- IL16 (interleukin 16)
- PTMA (prothymosin alpha)
- HDAC6 (histone deacetylase 6)
- SIRT3 (sirtuin 3)
- ABCA4 (ATP binding cassette subfamily A member 4)
- PIGV (phosphatidylinositol glycan anchor biosynthesis class V)
- LMO4 (LIM domain only 4)
- ARIH1 (ariadne RBR E3 ubiquitin protein ligase 1)
- CREB1 (cAMP responsive element binding protein 1)
- CCND2 (cyclin D2)
- NABP1 (nucleic acid binding protein 1)
- EN1 (engrailed homeobox 1)
- KLHL26 (kelch like family member 26)
- JPT2 (Jupiter microtubule associated homolog 2)
- RELB (RELB proto-oncogene, NF-kB subunit)
- NCAPD2 (non-SMC condensin I complex subunit D2)
- VAMP2 (vesicle associated membrane protein 2)
- RAC2 (Rac family small GTPase 2)
- ADAMTS7 (ADAM metallopeptidase with thrombospondin type 1 motif 7)
- C1orf35 (chromosome 1 open reading frame 35)
- CYLD (CYLD lysine 63 deubiquitinase)
- CDH3 (cadherin 3)
- DCTD (dCMP deaminase)
- KIF5C (kinesin family member 5C)
- ARHGAP19 (Rho GTPase activating protein 19)
- COL1A1 (collagen type I alpha 1 chain)
- EHMT1 (euchromatic histone lysine methyltransferase 1)
- UTP14A (UTP14A small subunit processome component)
- APBA1 (amyloid beta precursor protein binding family A member 1)
- HNRNPAB (heterogeneous nuclear ribonucleoprotein A/B)
- CD163 (CD163 molecule)
- FAIM (Fas apoptotic inhibitory molecule)
- ZC3H7B (zinc finger CCCH-type containing 7B)
- NUP214 (nucleoporin 214)
- CARMIL1 (capping protein regulator and myosin 1 linker 1)
- ATP2C1 (ATPase secretory pathway Ca2+ transporting 1)
- HTR5A (5-hydroxytryptamine receptor 5A)
- COQ8A (coenzyme Q8A)
- CA4 (carbonic anhydrase 4)
- ADRA1A (adrenoceptor alpha 1A)
- NR4A2 (nuclear receptor subfamily 4 group A member 2)
- PPP1CA (protein phosphatase 1 catalytic subunit alpha)
- ASAP2 (ArfGAP with SH3 domain, ankyrin repeat and PH domain 2)
- BCLAF1 (BCL2 associated transcription factor 1)
- IGHM (immunoglobulin heavy constant mu)
- MSRA (methionine sulfoxide reductase A)
- BBIP1 (BBSome interacting protein 1)
- EPOR (erythropoietin receptor)
- GABRB3 (gamma-aminobutyric acid type A receptor subunit beta3)
- PAX4 (paired box 4)
- ATP2B1 (ATPase plasma membrane Ca2+ transporting 1)
- FRMPD4 (FERM and PDZ domain containing 4)
- GOLGA1 (golgin A1)
- SLC5A6 (solute carrier family 5 member 6)
- KANSL2 (KAT8 regulatory NSL complex subunit 2)
- CEP76 (centrosomal protein 76)
- DMWD (DM1 locus, WD repeat containing)
- ATP5F1D (ATP synthase F1 subunit delta)
- ARHGAP35 (Rho GTPase activating protein 35)
- ASB6 (ankyrin repeat and SOCS box containing 6)
- CD6 (CD6 molecule)
- HOXA11 (homeobox A11)
- SLC14A2 (solute carrier family 14 member 2)

Down-regulated or lower (43):
SGF29, IFI44L, DUSP4, CNOT3, CCL22, CD7, HSPH1, IGHM, NFX1, ARTN, STAT3, AAK1, OXCT1, ETF1, CENPC, BABAM2, IFNA2, ASGR1, EGFR, CASP3, ELAC2, ATP8B2, CCND3, TBC1D31, NFIB,
ERG, ERN1, TMEM267, SNHG20, CAPNS1, BRAP, ZNF586, CNOT8, BAHD1, EML3, CAPRIN2, MBD3, PYGL, RASA1, DNTTIP2, CUL4B, GPAA1, FKBP14

Gene list: CPC006 HEPG2 6H-azd-7545-a-22.2
